Rickettsia prowazekii_human_endothelial cells_GDS3848_microbe:82
Homo sapiens, Enrichr library Microbe Perturbations from GEO

Study: GDS3848
Set type: genes differentially expressed after infection
Resource: http://www.ncbi.nlm.nih.gov/geo/

Up-regulated or higher (470):
ABR ACADVL ADA ADGRG1 AHCY ALYREF AMD1 ANAPC16 ANGPTL4 ANXA7 APMAP APOL2 ARF4 ARL2BP ATP13A3 ATP1B3 ATP5MC2 ATP5MK ATP5PF ATP6V1F ATP6V1G1 AURKAIP1 B2M B4GALT1 BAG1
BASP1 BCL2L12 BCL3 BEX2 BID BLVRA BOLA2B BRI3 BZW1 C11ORF48 C11orf58 C12orf57 C1QBP C6orf62 CAMK2N2 CAPG CASC3 CASP4 CAVIN3 CCDC85B CCL2 CCNB1 CCNI CCT2 CCT3
CCT5 CCT6A CD44 CD81 CD9 CDCA5 CDCA8 CDKN2C CDKN3 CEBPA CEBPB CEBPD CENPW CHAF1A CHP1 CIAO2A CIAO2B CKS2 CLDN14 CLEC3B CLNS1A CLPP CLTA CLTC CMSS1
CMTM3 CMTM6 CNPY2 COA3 COA4 COA6 COMMD3 COPRS COPS6 COX14 COX4I1 COX5A COX5B COX7A2 COX7C COX8A COXFA4 CRLF1 CSRP1 CTNNB1 CTSB CTSL CUTA CWC15 CXCL1
DAD1 DAP3 DBN1 DCTN2 DCTPP1 DCUN1D5 DDX1 DDX27 DDX39A DDX54 DGCR2 DIAPH1 DNAJA1 DNAJC2 DPM1 DSTN DYNLT1 EDARADD EDF1 EEF2 EFHD2 EFNA1 EFNB1 EFTUD2 EIF3G
EIF3K ELOB ELOC ERH ESX1 EXOSC3 FAM162A FBRS FDX2 FKBP3 FOXP1 FTHL17 FTL GADD45GIP1 GAR1 GBE1 GCN1 GDF15 GLRX3 GLRX5 GMNN GMPS GNG10 GNG11 GNL3
GPC1 GRK5 GSK3A GSTO1 GTF3C6 GUK1 GUSB H3C13 H3C3 HACL1 HDAC2 HEBP1 HERPUD1 HLA-A HLA-E HLA-F HLA-F-AS1 HLA-H HMGB1 HMOX1 HNRNPC HNRNPF HOMER3 HSBP1 HSD17B10
HSF1 HSPA4 HSPB1 HSPH1 ID3 IER3 IFITM2 IFITM3 IK IL4R ILF2 IMMT ISG15 ISG20 ITGB1BP1 JTB JUNB KNSTRN KRT10 KTN1 LAGE3 LAPTM4A LDHA LDHB LIMS3
LMNB2 LOC100505502 LOC101928068 LOC440461 LOC645166 LSM3 LSM7 LXN LYPD1 MCM3 MCRIP1 METAP2 METRNL MFN2 MGST3 MICOS10 MMP14 MRPL14 MRPL18 MRPL19 MRPL22 MRPL37 MRPL41 MRPL47 MRPL51
MRPL58 MRPS12 MRPS18B MRPS24 MRPS34 MRPS9 MT1A MT1B MT1E MT1G MT1H MT1L MT1X MVP NACA2 NBPF15 NCAPG NCOR2 NCSTN NDUFA11 NDUFA13 NDUFA6 NDUFA8 NDUFAF8 NDUFB10
NDUFB4 NDUFB6 NDUFB9 NDUFS3 NDUFV1 NELFE NFKBIA NMB NME1 NMT1 NOL7 NOP10 NOP16 NOP56 NOP58 NOTCH2 NPC2 NUP62 ODC1 OIP5 OPTN P3H2 PALM PALM2AKAP2 PCBP1
PCNA PDCD6 PDHA1 PDLIM4 PEA15 PEPD PFDN5 PGK1 PHB2 PHLDA2 PHPT1 PLAAT3 PLAU PLIN2 PLK1 PNP POLR2G POMP POP7 PPDPF PPIL1 PPP1R14B PPP1R35 PPP1R3C PPP2CB
PRDX4 PRDX5 PRDX6 PRELID1 PRPF40A PRR13 PRSS23 PSMA1 PSMA2 PSMA3 PSMA6 PSMB3 PSMB5 PSMB6 PSMC1 PSMD14 PSMD3 PSMD7 PSMG1 PTDSS2 PTRH2 PTX3 PUM3 PUS1 PWP1
PYCR1 RAB34 RAB35 RAB5IF RABAC1 RACK1 RANBP1 RAP1B RARS1 RELB REXO2 RGS10 RHBDF2 RHOA RNF126 RNF149 RNF7 ROMO1 RPA1 RPL10L RPL19P12 RPL21 RPL29 RPL30 RPL36
RPL36AP40 RPL37 RPL39 RPS13 RPS15A RPS27L RPS4Y2 RPS5 RRAGA RRAGC RRAS RWDD1 SAE1 SAP18 SAR1A SARNP SCYL1 SDF2L1 SEC11A SERPINE2 SERTAD1 SF3B5 SF3B6 SGK1 SH3BGRL3
SIVA1 SLC12A7 SLC2A4RG SLC39A13 SMOC1 SND1 SNRPC SNRPD1 SNRPD2 SNRPD3 SNRPF SNRPG SOD1 SPHK1 SQOR SQSTM1 SRSF7 SS18L2 STARD7 STMN3 STRAP STUB1 SUB1 SUGT1 SUMO2
SYNGR2 TAF6 TALDO1 TAP1 TARS1 TAX1BP1 TBC1D13 TBCA TBCB TCEAL4 TCF3 THBD THOP1 TIMM13 TIMM17A TIMM50 TIMM8B TIMP2 TJP2 TKT TMA7 TMEM106C TMEM126A TMEM132A TMEM14C
TMEM184B TMEM205 TMEM208 TMEM258 TMSB10 TMX1 TNFAIP2 TOMM5 TOMM7 TPI1 TPI1P2 TRIP6 TRMT112 TSFM TSPAN3 TUBB3 TUFM TXNDC17 TXNL1 TYMS UBE2S UBE2T UBXN1 UCHL1 UCK2
UPF1 UQCC3 UQCR10 UQCRC1 UQCRC2 UQCRFS1 UQCRH USP1 USP39 USP9X VDAC2 VPS35 WDR18 WDR45B YIF1A YWHAG ZMPSTE24 ZNF598 ZNHIT1 ZNHIT3

Down-regulated or lower (130):
- ACTG1 (actin gamma 1)
- ACY3 (aminoacylase 3)
- ADA2 (adenosine deaminase 2)
- ALDH3B1 (aldehyde dehydrogenase 3 family member B1)
- ALPK1 (alpha kinase 1)
- AMOTL2 (angiomotin like 2)
- ANKK1 (ankyrin repeat and kinase domain containing 1)
- ANKRD1 (ankyrin repeat domain 1)
- ANO3 (anoctamin 3)
- ANXA1 (annexin A1)
- ANXA2 (annexin A2)
- ARL6IP1 (ARL6 interacting reticulophagy regulator 1)
- ATP5IF1 (ATP synthase inhibitory factor subunit 1)
- C17orf58 (chromosome 17 open reading frame 58)
- C1orf198 (chromosome 1 open reading frame 198)
- CCN1 (cellular communication network factor 1)
- CCN2 (cellular communication network factor 2)
- CD63 (CD63 molecule)
- CFB (complement factor B)
- CLEC4G (C-type lectin domain family 4 member G)
- CXCL6 (C-X-C motif chemokine ligand 6)
- CYB5R3 (cytochrome b5 reductase 3)
- DEFA5 (defensin alpha 5)
- DHRS3 (dehydrogenase/reductase 3)
- DLGAP3 (DLG associated protein 3)
- DNAI3 (dynein axonemal intermediate chain 3)
- DNM1P35 (dynamin 1 pseudogene 35)
- EBNA1BP2 (EBNA1 binding protein 2)
- EIF3J-DT (EIF3J divergent transcript)
- EMX1 (empty spiracles homeobox 1)
- ETFBKMT (electron transfer flavoprotein subunit beta lysine methyltransferase)
- EXOC3L2 (exocyst complex component 3 like 2)
- FAM222A-AS1 (FAM222A antisense RNA 1)
- FHOD3 (formin homology 2 domain containing 3)
- FILIP1L (filamin A interacting protein 1 like)
- FLJ22184
- FOXN3 (forkhead box N3)
- FSCN2 (fascin actin-bundling protein 2, retinal)
- GALR3 (galanin receptor 3)
- GCK (glucokinase)
- GOLGA6L6 (golgin A6 family like 6 (gene/pseudogene))
- GP5 (glycoprotein V platelet)
- GPR153 (G protein-coupled receptor 153)
- GPX1 (glutathione peroxidase 1)
- H1-5 (H1.5 linker histone, cluster member)
- H2AX (H2A.X variant histone)
- H3-5 (H3.5 histone)
- H4C3 (H4 clustered histone 3)
- HES7 (hes family bHLH transcription factor 7)
- HLA-J (major histocompatibility complex, class I, J (pseudogene))
- HOXC-AS3 (HOXC cluster antisense RNA 3)
- HS3ST3B1 (heparan sulfate-glucosamine 3-sulfotransferase 3B1)
- ILDR1 (immunoglobulin like domain containing receptor 1)
- INSM2 (INSM transcriptional repressor 2)
- JARID2-AS1 (JARID2 antisense RNA 1)
- JUN (Jun proto-oncogene, AP-1 transcription factor subunit)
- KCNQ3 (potassium voltage-gated channel subfamily Q member 3)
- KHDRBS3 (KH RNA binding domain containing, signal transduction associated 3)
- KIR2DS2 (killer cell immunoglobulin like receptor, two Ig domains and short cytoplasmic tail 2)
- KLF16 (KLF transcription factor 16)
- KLK3 (kallikrein related peptidase 3)
- KPNA2 (karyopherin subunit alpha 2)
- KRT15 (keratin 15)
- KRT18 (keratin 18)
- LCE1D (late cornified envelope 1D)
- LCE2D (late cornified envelope 2D)
- LECT2 (leukocyte cell derived chemotaxin 2)
- LIM2 (lens intrinsic membrane protein 2)
- LINC01106 (long independently transcribed non-coding RNA 1106)
- LINC01278 (long independently transcribed non-coding RNA 1278)
- LOC400655
- LRRC4B (leucine rich repeat containing 4B)
- LYPD5 (LY6/PLAUR domain containing 5)
- MARCKS (myristoylated alanine rich protein kinase C substrate)
- MB (myoglobin)
- MIR503HG (MIR503 host gene)
- MS4A4A (membrane spanning 4-domains A4A)
- MYADML2 (myeloid associated differentiation marker like 2)
- MYL12A (myosin light chain 12A)
- NBPF10 (NBPF member 10)
- NBPF19 (NBPF member 19)
- NMRK2 (nicotinamide riboside kinase 2)
- NPIPB3 (nuclear pore complex interacting protein family member B3)
- NPIPB5 (nuclear pore complex interacting protein family member B5)
- OAZ1 (ornithine decarboxylase antizyme 1)
- OLFML1 (olfactomedin like 1)
- OSR1 (odd-skipped related transcription factor 1)
- OXER1 (oxoeicosanoid receptor 1)
- PCDHGA3 (protocadherin gamma subfamily A, 3)
- PDCD4-AS1 (PDCD4 antisense RNA 1)
- PDE4C (phosphodiesterase 4C)
- PFKFB4 (6-phosphofructo-2-kinase/fructose-2,6-biphosphatase 4)
- PHF5A (PHD finger protein 5A)
- PODXL (podocalyxin like)
- POU2F2 (POU class 2 homeobox 2)
- REEP6 (receptor accessory protein 6)
- RFPL2 (ret finger protein like 2)
- RHBDF1 (rhomboid 5 homolog 1)
- RPH3A (rabphilin 3A)
- RPL13AP3 (ribosomal protein L13a pseudogene 3)
- RPL19 (ribosomal protein L19)
- RPL23 (ribosomal protein L23)
- RPL27 (ribosomal protein L27)
- RPL32 (ribosomal protein L32)
- RPL35A (ribosomal protein L35a)
- RPL36AL (ribosomal protein L36a like)
- RPL38 (ribosomal protein L38)
- RPL41 (ribosomal protein L41)
- RPLP0P2 (ribosomal protein lateral stalk subunit P0 pseudogene 2)
- RPLP1 (ribosomal protein lateral stalk subunit P1)
- RPLP2 (ribosomal protein lateral stalk subunit P2)
- RPS10P7 (ribosomal protein S10 pseudogene 7)
- RPS15 (ribosomal protein S15)
- RPS25 (ribosomal protein S25)
- RPS29 (ribosomal protein S29)
- RPS4X (ribosomal protein S4 X-linked)
- RPS6 (ribosomal protein S6)
- RPS6P6 (ribosomal protein S6 pseudogene)
- RSBN1 (round spermatid basic protein 1)
- SLC25A30 (solute carrier family 25 member 30)
- SNORA78 (small nucleolar RNA, H/ACA box 78)
- SPATA2L (spermatogenesis associated 2 like)
- SRSF3 (serine and arginine rich splicing factor 3)
- SUSD1 (sushi domain containing 1)
- SYCE1L (synaptonemal complex central element protein 1 like)
- THUMPD3-AS1 (THUMPD3 antisense RNA 1)
- TPSG1 (tryptase gamma 1)
- UTS2R (urotensin 2 receptor)
- WFDC10A (WAP four-disulfide core domain 10A)
- ZC3H12D (zinc finger CCCH-type containing 12D)
